Set: CRCGN012_HEPG2_24H:J24
Species: Homo sapiens
Database: Harmonizome dataset Carcinogenome Chemical Perturbation Carcinogenicity Signatures
Description: ethyl 2-{(3z)-6-(ethylamino)-3-[(z)-ethylimino]-2,7-dimethyl-3h-xanthen-9-yl}benzoate hydrochloride 0.64 um perturbation at 24 h in HEPG2 (Carcinogenome)
Set type: small molecule perturbation
Association: gene-small molecule perturbation associations by differential expression of gene following small molecule perturbation
Measurement: gene expression by L1000 assay

Increased expression (184):
INPP1, TRIB3, TXNRD1, LRP10, LCN2, TIMP2, CBR3, GFOD1, SQSTM1, CDPF1, POLD4, MTHFD2, EIF4EBP1, FOSL1, MVP, PCK2, CNPY3, CLPX, C2CD2, DDIT4, ACOT9, BZW2, DRAP1, NR1H2, TRIB1,
ADGRE5, GFPT1, SQOR, MYC, STX1A, ARHGEF2, EGR1, EPHB2, GTF2E2, UBQLN2, IL4R, SLC35F2, IER3, PHKA1, CAB39, UGDH, GRB10, KIFBP, ZFP36, TOMM34, DNAJB2, LGALS8, PRAF2, DYNLT3, ABL1,
SARS1, NPDC1, DSG2, RAP1GAP, WARS1, RFNG, AGL, CSK, YARS1, GLRX, PPP2R5E, VGLL4, MICALL1, NANOS3, PTPN12, RALB, IGF2BP2, AARS1, BDH1, PPARD, CASC3, IKZF1, PRKCQ, PPP2R3C, NMU,
CHIC2, ABCC5, BAMBI, SNX6, GIPC1, TRAK2, CASK, DUSP3, ASNS, PXDC1, RRS1, MLLT11, MBNL2, SMAD3, PLOD3, CLIP4, VEZT, TERF2IP, E2F2, CDC42BPB, ADO, TCEAL4, CARS1, FOXO4, IGFBP3,
WASHC5, GTPBP2, TES, TGFB1I1, ZZZ3, ITGB5, SLC1A5, JOSD1, LPGAT1, ST3GAL5, ABCG1, PMAIP1, RAB11FIP2, CCNA1, TBP, SMURF2, YIPF3, CLTB, ARHGAP22, SERPINE1, IFRD1, SOX4, HTRA1, ATF6, MKLN1,
IGF2R, BECN1, BYSL, BCL2L13, CAMTA2, SH2B3, SYNGR3, MNAT1, UBR4, SHB, OSGIN2, CCDC92, SFRP5, PHLDA2, MAFF, ASCC3, SH3GLB1, MCCC1, GARS1, POLH, HERPUD1, CDK7, IDO1, MARS1, EHD4,
XPNPEP1, IGFBP1, SNPH, TARS1, UFM1, FAABTP, ZMIZ1, NOTCH2NLB, MBTD1, LOC128125814, POM121, DENND4A, DYNC1H1, EXOC1, MBTPS1, AXL, GTF2H3, MYH9, RIOK3, NUP58, GDI1, LTBR, ATG2B, KDM5C, ROM1,
RPS6KB1, SERPINB8, HERC1, RTCA, CSNK1E, ZFAND1, RALGAPA1, MBNL1, HGS

Decreased expression (267):
TCTN1, MYBL2, NT5DC2, B4GAT1, ISOC1, MELK, LSM6, HAT1, POLE2, PSRC1, HMGCR, IARS2, ALDOC, PLK1, CCNA2, AURKB, ZNF586, FDFT1, ADI1, CDK1, PLEKHJ1, HMGCS1, CD320, SOAT2, PCNA,
NFIL3, CDC20, NUP85, POLR1A, PGM1, BIRC5, TOP2A, TMEM97, ASF1B, HADH, COG7, COG4, PGAM4, SUV39H1, CCNB1, ZDHHC6, STMN1, GINS2, KIFC1, CHEK2, ZW10, FGFR4, PARP1, YKT6, ECH1,
TK1, CCNB2, DDB2, ICAM3, PIK3R4, MAP4K4, FBXL12, EPB41L2, MCM10, DTL, FEN1, KIF15, TRIP13, HACD3, FOXM1, RPS4Y1, TFDP1, CHAF1A, MLEC, NCAPD2, SLC7A5, FANCG, AURKA, CCNF, LRIG1,
NUDT1, NFKBIA, DERA, MIS18A, FIRRM, DSCC1, RMI1, NCAPH, MNS1, MSMO1, TROAP, LMNB1, HSPB1, CTCF, HSPA1A, TRMT5, CDC25A, NEK11, SLC25A1, MSH6, CKS1B, RFC4, IDI1, RPIA, POLA2,
MAD2L1, PGRMC1, G3BP1, VDAC1, LBR, P4HA2, GINS1, CDKN1B, MYCBP, ZWINT, TBC1D10C, SS18L2, ZNF134, RPA3, KIF4A, DHCR7, NASP, DAG1, DUT, STIMATE, BUB1B, CDT1, NCAPG2, PARN, RFC5,
GTF2A2, KIF11, SNRNP25, CTSL, NUP107, BSCL2, CDCA8, CDC6, GNAI2, RAD51AP1, PRCP, PYCR3, DLGAP5, HMOX1, AMDHD2, DHFR, PSME2, FANCI, GNAS, SLC25A10, UBE2C, TEDC2, KDELR2, POLD1, IFT81,
KIF18B, ISOC2, RFC3, KANSL1, AKR7A2, POP5, TSNAXIP1, CDCA3, DSN1, ZNF443, GET1, GYS1, MXD3, CASP7, PSMG1, CDK2, TRAIP, FAM111A, ELAVL1, DEPDC1, NEK2, NDC80, POLK, EDC4, HMGN2,
RAD54L, CETN2, TIMM22, MCM4, MCMBP, THOP1, SLC39A7, PALB2, NCK1, ZWILCH, MTARC1, GDF7, ZNF304, CARMIL1, RACGAP1, MRPL16, ZNF606, PIERCE1, ITGAE, AURKC, CCNE1, POLD3, SLC37A4, ZNF274, SLC61A1,
MCM6, CDC45, DNAAF11, SPAG5, NME5, FBXO5, ESPL1, MSH2, CENPS-CORT, COPS7A, CYP51A1, DCLRE1A, PCOLCE, DNMT1, HSDL2, CTSV, SLC25A20, SPA17, DHX29, TRAP1, MRPL11, UNC119, PCYT2, CENPA, CEBPA,
NLRP2B, INCENP, MKI67, PRUNE1, ABT1, TARBP2, SNRPD3, TUBA1B, ERCC6L, IFT56, COQ3, ZNF544, POLE, GYG2, SNRPA, HJURP, WRAP53, CENPM, SMCO4, AGPAT1, FZD7, SEPHS1, ZBED1, TUBA3E, PSMA2,
MRFAP1L1, PGAP2, PXMP2, MCM5, TMED9, ATP6V0B, BLM, PRMT1, THAP11, HMGA2, PTGES3, ATP5IF1, ZNF83, COPS7B, ITGB3BP, ZNF329, SLC25A13
